Organism: Homo sapiens
Source: Enrichr library Old CMAP
Set type: genes differentially expressed after treatment with a drug or compound
Resource: http://www.broadinstitute.org/cmap/

Up-regulated or higher (100):
KRT15 ATP6AP2 CHI3L1 DSTYK TMCC2 EPS15L1 LYL1 PTPN12 NAV2 TPMT MYBL1 SASH3 LAMB4 HEG1 HLF NAG18 CBLIF KIF1C RASGRP2 FRMD4B RBBP9 GRB10 RCE1 ADORA1 IGHMBP2
RPGRIP1L CALML5 GNAT1 ENOX2 EGR3 FYB1 FBXO2 ADGRL3 TJAP1 NRF1 LOC100287076 ICA1 IL1RN GLP1R BDKRB2 ATP11A RIN3 CARD9 RNF125 EMX1 CSHL1 NCAPH2 NCOR2 FBN2 FCGR2C
BCL6 NEB H2BC14 GSN IGF2BP3 CACNA1A DDX3X FLJ11710 ICOS GRIK2 BHLHE41 ARHGEF10 PTHLH RYR1 C1orf54 RB1 PIK3IP1 ENTPD3 GRPR BST2 ELOA2 CCKAR KLF13 IRS2 HCRTR2
BMP8A CRYGC ANKRD2 NOL10 CEP135 PBOV1 DKKL1 UPK3A UGT8 RNF126P1 H1-5 CTNNA2 COL6A1 EDN1 IL1R1 MAPK7 LAMA2 RGS10 SYP ZNF76 MAPK11 ADAM20 ABCA7 SEMA3B FLJ11292

Down-regulated or lower (100):
ACBD4, AGMAT, ALDH1A3, AMT, ATAD5, B3GALT4, B9D2, BAG4, BGLAP, C1QTNF3, C21orf91, CCDC69, CCDC85C, CCNO, CHRM3, CLCN6, CLSTN2, CNGB3, CWC25, CYP1A1, DBF4B, DCAF13, DGAT1, DNAL4, DNM3,
DNMT3A, DPY19L1P1, EFNA1, EFNA3, EGFL7, EPHA4, EXD3, F2R, GCHFR, GTF2A1, H1-3, H1-4, HOXC10, HOXC13, HSD17B14, KIF13A, KLF7, LAMB2, LOC100272228, LOC100286972, LOC100287025, LOC730101, MB, MSI1, MTA2,
NCALD, NKX3-2, NOL12, NT5E, OTUB2, PARD6A, PCDHGB5, PIM1, PLCB3, PREX2, REPS2, RNF208, RNF31, RRAGB, S100A4, SCGB2A2, SELL, SERGEF, SIX1, SLC12A5, SLC12A8, SLC16A10, SLC2A6, SLC34A2, SLC6A14,
SMARCD3, SPATA2L, STAG3L4, STON1, TAP1, TBX3, TEP1, THNSL2, TMEM121, TMEM209, TMEM242, TNS2, TSGA10, UBQLN4, UBTD1, UCN, USP36, ZMYM3, ZNF134, ZNF141, ZNF16, ZNF329, ZNF423, ZNF428, ZNF510

Gene list: levonorgestrel-4730
